# CPC010 PC3 6H-mw-ras12-10.0

Organism: Homo sapiens
Source: Enrichr library LINCS L1000 Chem Pert
Set type: genes differentially expressed after treatment with a drug or compound
Resource: https://clue.io/

Up-regulated or higher (93):
ADH5, ADRA2A, AKAP8L, AKAP9, ALDOB, AMT, AMZ2, AP2S1, APOA1, APOC4, APOE, APOOL, ARMC1, ASGR2, ATP1A1, ATP6V1E1, BEX4, BRCA2, BSPRY, C11ORF48, C11orf71, C5, CASP1, CBLL1, CCDC25,
CCDC59, CCL25, CCND1, CD44, CDHR1, CLEC16A, CNGB3, COL1A1, CYP51A1, CYTH1, DAP, DCAF11, DICER1, DMWD, DSG2, ERG, ERLIN1, FN1, FOXC2, GABRA6, GLRA3, HADHA, HAUS5, HNF4G, HOMER2,
HSP90B1, HSPH1, IDUA, IFI44L, IFNGR1, IGHM, IL17RC, IL27RA, ISYNA1, KDM4A, KIF5C, LAMB4, LAP3, LOXL1, MAN2B1, MELK, MPC2, NOTCH1, NREP, NUP62, OGFOD1, PHGDH, PKLR, POLD4, POLG2,
PRCP, PTK2B, RITA1, RNF34, RREB1, SLC14A2, SLC26A1, SMC1A, STIMATE, TAF4, TMEM258, TMEM97, TMT1A, TRIM13, UBE2C, UBE3B, UTP25, ZNF586

Down-regulated or lower (57):
- ACAA2 (acetyl-CoA acyltransferase 2)
- ACSBG1 (acyl-CoA synthetase bubblegum family member 1)
- ANK2 (ankyrin 2)
- ASB1 (ankyrin repeat and SOCS box containing 1)
- BAHCC1 (BAH domain and coiled-coil containing 1)
- BCAR3 (BCAR3 adaptor protein, NSP family member)
- BCAT1 (branched chain amino acid transaminase 1)
- BDH2 (3-hydroxybutyrate dehydrogenase 2)
- BHLHE40 (basic helix-loop-helix family member e40)
- BIN1 (bridging integrator 1)
- BIRC2 (baculoviral IAP repeat containing 2)
- BMP7 (bone morphogenetic protein 7)
- C2CD2 (C2 calcium dependent domain containing 2)
- CACNA1A (calcium voltage-gated channel subunit alpha1 A)
- CARMIL1 (capping protein regulator and myosin 1 linker 1)
- CCDC15 (coiled-coil domain containing 15)
- CD47 (CD47 molecule)
- CES3 (carboxylesterase 3)
- CHN2 (chimerin 2)
- CNIH1 (cornichon family member 1)
- CNOT4 (CCR4-NOT transcription complex subunit 4)
- COPB2 (coat protein complex I subunit beta 2)
- COPS7B (COP9 signalosome subunit 7B)
- COPZ1 (coat protein complex I subunit zeta 1)
- DEGS1 (delta 4-desaturase, sphingolipid 1)
- DNAJB1 (DnaJ heat shock protein family (Hsp40) member B1)
- DUSP3 (dual specificity phosphatase 3)
- EGFR (epidermal growth factor receptor)
- EPS8L2 (EPS8 signaling adaptor L2)
- FAM50A (family with sequence similarity 50 member A)
- FERMT2 (FERM domain containing kindlin 2)
- HCN2 (hyperpolarization activated cyclic nucleotide gated potassium and sodium channel 2)
- HROB (homologous recombination factor with OB-fold)
- ITCH (itchy E3 ubiquitin protein ligase)
- ITIH4 (inter-alpha-trypsin inhibitor heavy chain 4)
- JMJD6 (jumonji domain containing 6, arginine demethylase and lysine hydroxylase)
- KARS1 (lysyl-tRNA synthetase 1)
- KCND3 (potassium voltage-gated channel subfamily D member 3)
- KIFBP (kinesin family binding protein)
- LHCGR (luteinizing hormone/choriogonadotropin receptor)
- LINC01565 (long independently transcribed non-coding RNA 1565)
- LSR (lipolysis stimulated lipoprotein receptor)
- MAPKAPK2 (MAPK activated protein kinase 2)
- METRN (meteorin, glial cell differentiation regulator)
- MFSD1 (major facilitator superfamily domain containing 1)
- MTCL1 (microtubule crosslinking factor 1)
- NENF (neudesin neurotrophic factor)
- NIPSNAP1 (nipsnap homolog 1)
- OR7A5 (olfactory receptor family 7 subfamily A member 5)
- OXCT1 (3-oxoacid CoA-transferase 1)
- PGGT1B (protein geranylgeranyltransferase type I subunit beta)
- PRUNE1 (prune exopolyphosphatase 1)
- PSME2 (proteasome activator subunit 2)
- RAB21 (RAB21, member RAS oncogene family)
- RNPS1 (RNA binding protein with serine rich domain 1)
- STAT5B (signal transducer and activator of transcription 5B)
- UBE3C (ubiquitin protein ligase E3C)
